# CPC002 PC3 24H-betamethasone-10.0

Organism: Homo sapiens
Source: Enrichr library LINCS L1000 Chem Pert
Set type: genes differentially expressed after treatment with a drug or compound
Resource: https://clue.io/

Up-regulated or higher (17):
AASS ADRA1A ALDH6A1 CHD3 CUL3 DSP ELK4 GADD45B HNF4A HTR3A NR2F6 NUDT7 PMPCA RARB UBR7 ZNF821 ZNF83

Down-regulated or lower (12):
- C6orf62 (chromosome 6 open reading frame 62)
- AHCYL2 (adenosylhomocysteinase like 2)
- GPD2 (glycerol-3-phosphate dehydrogenase 2)
- LSM14A (LSM14A mRNA processing body assembly factor)
- NR0B1 (nuclear receptor subfamily 0 group B member 1)
- TEX41 (testis expressed 41)
- CCND1 (cyclin D1)
- CEP170 (centrosomal protein 170)
- QKI (QKI, KH domain containing RNA binding)
- NR0B2 (nuclear receptor subfamily 0 group B member 2)
- DYRK1B (dual specificity tyrosine phosphorylation regulated kinase 1B)
- ALOX5AP (arachidonate 5-lipoxygenase activating protein)
